Gene set: LGALSL
Species: Homo sapiens
Database: Harmonizome dataset CM4AI KOLF21J CRISPRi Gene Perturbation Atlas
Description: lectin, galactoside-binding-like.  (NCBI Entrez Gene Database, 29094)
Set type: gene perturbation
Association: gene-gene perturbation associations by differential expression of gene A following perturbation of gene B
Measurement: gene expression by RNA-seq

Increased expression (210):
PCDHA11, CFAP276, KLF1, SPNS2, TEKT5, CBLIF, NCKAP1L, PKD2L1, EIF2S3B, TEX19, REN, BTNL8, TNNI1, THPO, FAM90A1, ATP13A4, PODN, LTBP2, PNLDC1, PRR29, TMEM88, PGM5, TSPAN19, APOBEC4, CASP4,
MBLAC1, PCDHB6, EPPIN, SDR9C7, CARD18, SLC6A4, SRMS, CD274, UPK3B, TMEM100, PAX2, FAM81B, SGCA, OVCH1, MPL, TAS2R19, DLL4, KCNE1, LRRC10B, ANKRD34A, GIMAP4, PBOV1, NRROS, TNFSF18, RSPO3,
OLIG2, GFAP, SPDEF, P2RY6, CD300E, PCDHGA9, DERPC, DNAI7, FLACC1, CCDC190, CGB3, NLRP2B, H3C14, GREP1, SMIM45, H4C15, LOC124902436, PRRT1B, TMDD1, EPCIP, SPATA31F1, CIMIP2B, ST6GALNAC1, ST6GALNAC2, SCEL,
TUBA3D, CHRD, OR51B5, CBLN3, ZIC4, RNF113B, CDKN2A, S100G, CACNG2, ALG10B, VCX3A, SAMD11, TAS1R1, GCSAM, MYL10, ASB4, ANO3, LRTM3, CLIC2, COX7B2, MAP3K19, NAP1L5, TBC1D28, MUC13, FUT6,
MT1A, SEZ6L, HK3, FGF17, GPBAR1, OR56B4, MLC1, PCDHGA2, CCDC27, FIBIN, HBE1, GFI1B, RGS13, EDN3, TNR, DYTN, KLF2, KAZALD1, KRT17, KCNC2, BPIFB2, CMTM5, AGR2, GCM1, SLCO2B1,
TMEM86B, HPGDS, GAS2L2, LAMB4, ADAM12, LMX1A, CACNG3, TEX26, SLC17A3, IRX4, APOA5, SLC18A1, AREG, MEIG1, OR5B2, TGM7, TGM3, SPEF1, ITGB3, TG, AGAP2, PRSS37, GRAPL, LRRC38, AGBL4,
IFNK, CYTH4, CYP2D6, LHB, KCNA5, PF4V1, CASS4, LBHD1, DCST2, BAIAP3, GJB7, ZNF443, ZGLP1, NEURL1, ESD, MANSC1, SCARB2, SELENOH, NT5DC3, ANXA8, MYO1E, FBXO44, FAM76A, ZFP30, ASAH1,
LPAR5, LAMP5, SPOCK2, GPR20, ABCC9, ETNPPL, MCUB, DNAJC28, ARL6IP6, PLCB4, ATP1A3, TBC1D2, NDC1, KLRF1, GNPAT, NSFL1C, TADA1, SLC22A31, FOXD1, COPS6, C9orf153, SLC35B3, SLC33A2, ANKMY1, TRIM17,
POU2AF3, GABARAPL1, GSR, SLC25A44, TFB1M, RPUSD3, ARRDC2, SEL1L, ENKUR, ARID4B

Decreased expression (101):
PIRT, IRGM, NGEF, KIRREL2, LBP, POTEF, C2orf80, SLC25A45, FGL2, NPPC, SLC39A5, SFMBT2, SULT1C4, CD86, B3GNT8, CRYGN, BRICD5, NPIPA7, FXYD2, PHYHIPL, NKPD1, OPN1SW, CFAP74, PIGZ, ZNF688,
MXRA8, LYPD5, VSTM1, NMBR, PLN, FHIP1A, MINDY4B, GPR87, PLB1, LINC02798, SEMA3G, TMEM229A, C3orf49, PIH1D1, PCDHB16, LGALSL, BEAN1, FIBCD1, EMILIN3, ZNF497, NIPA1, MRPL11, DXO, CPT1C, KCNN3,
SLC22A3, PPP2R5C, SERTAD2, ALG3, IDI1, BMI1, ITGB5, VSTM2B, IL17C, FOSB, SYPL2, TEX22, SLC24A1, EGR2, UFSP1, IQCN, IFI6, TMPRSS5, TULP1, PRIM1, TTC9, ABCF2, TOP2B, CTRL, ZNF93,
CDK14, SPOUT1, AFAP1L1, RGL1, PPP2CA, ITPR2, PTPRK, MRPS34, SEC14L6, NAGS, SLC36A4, CWC25, TRAF6, NPAS3, RASL10B, GPC2, MRO, ABCC4, SLC35F1, MBD3, MRPS10, QTGAL, CPNE4, TRAF2, HERC1,
YTHDF2
